Organism: Homo sapiens
Source: Harmonizome dataset Tahoe Therapeutics Tahoe 100M Perturbation Atlas
Set type: drug perturbation
Association: gene-drug perturbation associations by differential expression of gene following drug perturbation
Measurement: gene expression by RNA-seq

Increased expression (100):
- TRIO (trio Rho guanine nucleotide exchange factor)
- PTMA (prothymosin alpha)
- MEF2A (myocyte enhancer factor 2A)
- GOLGA4 (golgin A4)
- ANXA1 (annexin A1)
- NAMPT (nicotinamide phosphoribosyltransferase)
- ESYT2 (extended synaptotagmin 2)
- SPAG9 (sperm associated antigen 9)
- HSP90B1 (heat shock protein 90 beta family member 1)
- ITCH (itchy E3 ubiquitin protein ligase)
- EZR (ezrin)
- PGK1 (phosphoglycerate kinase 1)
- SQLE (squalene epoxidase)
- ERO1A (endoplasmic reticulum oxidoreductase 1 alpha)
- OGA (O-GlcNAcase)
- EMP1 (epithelial membrane protein 1)
- SUCO (SUN domain containing ossification factor)
- RICTOR (RPTOR independent companion of MTOR complex 2)
- DPM1 (dolichyl-phosphate mannosyltransferase subunit 1, catalytic)
- MBNL2 (muscleblind like splicing regulator 2)
- DSTN (destrin, actin depolymerizing factor)
- PDK3 (pyruvate dehydrogenase kinase 3)
- KDM6A (lysine demethylase 6A)
- NFATC2 (nuclear factor of activated T cells 2)
- KDM3A (lysine demethylase 3A)
- RBM39 (RNA binding motif protein 39)
- ENO1 (enolase 1)
- PDIA3 (protein disulfide isomerase family A member 3)
- RBPJ (recombination signal binding protein for immunoglobulin kappa J region)
- FHIP1A (FHF complex subunit HOOK interacting protein 1A)
- NDRG1 (N-myc downstream regulated 1)
- ARFGEF2 (ARF guanine nucleotide exchange factor 2)
- HSPA5 (heat shock protein family A (Hsp70) member 5)
- ABTB2 (ankyrin repeat and BTB domain containing 2)
- XPO1 (exportin 1)
- FLNB (filamin B)
- COPA (coat protein complex I subunit alpha)
- ADAMTS16 (ADAM metallopeptidase with thrombospondin type 1 motif 16)
- MXI1 (MAX interactor 1, dimerization protein)
- RNF145 (ring finger protein 145)
- B2M (beta-2-microglobulin)
- PKM (pyruvate kinase M1/2)
- LDHA (lactate dehydrogenase A)
- KRT17 (keratin 17)
- MYO10 (myosin X)
- P4HA1 (prolyl 4-hydroxylase subunit alpha 1)
- MARCHF6 (membrane associated ring-CH-type finger 6)
- TRA2A (transformer 2 alpha homolog)
- RLF (RLF zinc finger)
- UBA6 (ubiquitin like modifier activating enzyme 6)
- YWHAZ (tyrosine 3-monooxygenase/tryptophan 5-monooxygenase activation protein zeta)
- SLMAP (sarcolemma associated protein)
- HSP90AB1 (heat shock protein 90 alpha family class B member 1)
- HERC3 (HECT and RLD domain containing E3 ubiquitin protein ligase 3)
- LMAN1 (lectin, mannose binding 1)
- NPEPPS (aminopeptidase puromycin sensitive)
- SERPINE1 (serpin family E member 1)
- COPB1 (coat protein complex I subunit beta 1)
- BHLHE40 (basic helix-loop-helix family member e40)
- DDIT4 (DNA damage inducible transcript 4)
- TMSB10 (thymosin beta 10)
- RAB1A (RAB1A, member RAS oncogene family)
- CANX (calnexin)
- PJA2 (praja ring finger ubiquitin ligase 2)
- ANLN (anillin, actin binding protein)
- MTSS1 (MTSS I-BAR domain containing 1)
- LMNA (lamin A/C)
- APLP2 (amyloid beta precursor like protein 2)
- RAB6A (RAB6A, member RAS oncogene family)
- HELZ (helicase with zinc finger)
- PTPRJ (protein tyrosine phosphatase receptor type J)
- MINDY2 (MINDY lysine 48 deubiquitinase 2)
- USP3 (ubiquitin specific peptidase 3)
- GARS1 (glycyl-tRNA synthetase 1)
- RIOK3 (RIO kinase 3)
- ARL6IP1 (ARL6 interacting reticulophagy regulator 1)
- ADM (adrenomedullin)
- NUP58 (nucleoporin 58)
- TNIP1 (TNFAIP3 interacting protein 1)
- HSPD1 (heat shock protein family D (Hsp60) member 1)
- KMT2E (lysine methyltransferase 2E (inactive))
- TMEM165 (transmembrane protein 165)
- NAP1L1 (nucleosome assembly protein 1 like 1)
- SLC2A1 (solute carrier family 2 member 1)
- SLC5A3 (solute carrier family 5 member 3)
- SLK (STE20 like kinase)
- POLR2A (RNA polymerase II subunit A)
- CALR (calreticulin)
- NPM1 (nucleophosmin 1)
- LAMC1 (laminin subunit gamma 1)
- GNAS (GNAS complex locus)
- DDX17 (DEAD-box helicase 17)
- FOXO3 (forkhead box O3)
- DLG1 (discs large MAGUK scaffold protein 1)
- SRP54 (signal recognition particle 54)
- KDM5B (lysine demethylase 5B)
- ADAM17 (ADAM metallopeptidase domain 17)
- ZMYM2 (zinc finger MYM-type containing 2)
- ARRDC3 (arrestin domain containing 3)
- KIAA1217 (KIAA1217)

Decreased expression (100):
- CD55 (CD55 molecule (Cromer blood group))
- TIMP3 (TIMP metallopeptidase inhibitor 3)
- IL1RAPL1 (interleukin 1 receptor accessory protein like 1)
- PDE4D (phosphodiesterase 4D)
- DPYD (dihydropyrimidine dehydrogenase)
- OSMR (oncostatin M receptor)
- PALM2AKAP2 (PALM2 and AKAP2 fusion)
- EFNA5 (ephrin A5)
- FOXO1 (forkhead box O1)
- MECOM (MDS1 and EVI1 complex locus)
- RABGAP1L (RAB GTPase activating protein 1 like)
- FOXP1 (forkhead box P1)
- DDX60L (DExD/H-box 60 like)
- CEMIP (cell migration inducing hyaluronidase 1)
- PDLIM5 (PDZ and LIM domain 5)
- RAD51B (RAD51 paralog B)
- EXOC4 (exocyst complex component 4)
- BCL2L1 (BCL2 like 1)
- SMYD3 (SET and MYND domain containing 3)
- TPT1 (tumor protein, translationally-controlled 1)
- IMMP2L (inner mitochondrial membrane peptidase subunit 2)
- CNTNAP3 (contactin associated protein family member 3)
- PLAT (plasminogen activator, tissue type)
- SLC45A4 (solute carrier family 45 member 4)
- PRELID2 (PRELI domain containing 2)
- IFI16 (interferon gamma inducible protein 16)
- HMGA2 (high mobility group AT-hook 2)
- NSMCE2 (NSE2 SUMO ligase component of SMC5/6 complex)
- RIN2 (Ras and Rab interactor 2)
- HSD17B2 (hydroxysteroid 17-beta dehydrogenase 2)
- ARHGAP29 (Rho GTPase activating protein 29)
- IFITM1 (interferon induced transmembrane protein 1)
- ZMYND8 (zinc finger MYND-type containing 8)
- ANKRD12 (ankyrin repeat domain 12)
- PTPN13 (protein tyrosine phosphatase non-receptor type 13)
- NRG1 (neuregulin 1)
- BCAR3 (BCAR3 adaptor protein, NSP family member)
- ATRX (ATRX chromatin remodeler)
- EXT1 (exostosin glycosyltransferase 1)
- CORO2A (coronin 2A)
- FTH1 (ferritin heavy chain 1)
- RASAL2 (RAS protein activator like 2)
- AOPEP (aminopeptidase O (putative))
- CDH11 (cadherin 11)
- DUSP4 (dual specificity phosphatase 4)
- HLA-B (major histocompatibility complex, class I, B)
- WNT2B (Wnt family member 2B)
- DOCK5 (dedicator of cytokinesis 5)
- UTRN (utrophin)
- EPB41L1 (erythrocyte membrane protein band 4.1 like 1)
- CDC42BPA (CDC42 binding protein kinase alpha)
- BRIP1 (BRCA1 interacting DNA helicase 1)
- SDCCAG8 (SHH signaling and ciliogenesis regulator SDCCAG8)
- SOX13 (SRY-box transcription factor 13)
- ASPM (assembly factor for spindle microtubules)
- VPS13B (vacuolar protein sorting 13 homolog B)
- SEPTIN9 (septin 9)
- PALLD (palladin, cytoskeletal associated protein)
- CYB5R3 (cytochrome b5 reductase 3)
- CDK6 (cyclin dependent kinase 6)
- ADIRF (adipogenesis regulatory factor)
- INTS6 (integrator complex subunit 6)
- EXOC6B (exocyst complex component 6B)
- CMIP (c-Maf inducing protein)
- GNB1 (G protein subunit beta 1)
- ITGA3 (integrin subunit alpha 3)
- LUZP1 (leucine zipper protein 1)
- FAF1 (Fas associated factor 1)
- FER (FER tyrosine kinase)
- STAT1 (signal transducer and activator of transcription 1)
- BMAL2 (basic helix-loop-helix ARNT like 2)
- PARP4 (poly(ADP-ribose) polymerase family member 4)
- TMTC2 (transmembrane O-mannosyltransferase targeting cadherins 2)
- STAU2 (staufen double-stranded RNA binding protein 2)
- RPL9 (ribosomal protein L9)
- WDR70 (WD repeat domain 70)
- ZNFX1 (zinc finger NFX1-type containing 1)
- NDE1 (nudE neurodevelopment protein 1)
- NEK7 (NIMA related kinase 7)
- UACA (uveal autoantigen with coiled-coil domains and ankyrin repeats)
- RBBP6 (RB binding protein 6, ubiquitin ligase)
- TUBB4B (tubulin beta 4B class IVb)
- ZBTB20 (zinc finger and BTB domain containing 20)
- IFITM3 (interferon induced transmembrane protein 3)
- MBD5 (methyl-CpG binding domain protein 5)
- RALY (RALY heterogeneous nuclear ribonucleoprotein)
- DGKH (diacylglycerol kinase eta)
- AGAP1 (ArfGAP with GTPase domain, ankyrin repeat and PH domain 1)
- SYNJ2 (synaptojanin 2)
- SOX7 (SRY-box transcription factor 7)
- LMO7 (LIM domain 7)
- AHNAK (AHNAK nucleoprotein)
- DDAH1 (dimethylarginine dimethylaminohydrolase 1)
- TTC28 (tetratricopeptide repeat domain 28)
- KLF12 (KLF transcription factor 12)
- PLXNA2 (plexin A2)
- STK10 (serine/threonine kinase 10)
- NBEA (neurobeachin)
- SAMD9 (sterile alpha motif domain containing 9)
- MEIS2 (Meis homeobox 2)

Gene list: Oxaprozin_Hs 766T
Oxaprozin perturbation in Hs 766T cell line (Tahoe Therapeutics)
